Primary pulmonary hypoplasia C0456891 mouse GSE1363 sample 20
Mus musculus, Enrichr library Disease Perturbations from GEO

Study: GSE1363
Set type: genes differentially expressed in disease samples or models against controls
Resource: http://www.ncbi.nlm.nih.gov/geo/

Up-regulated or higher (270):
Aamp, Acaa1a, Acaa2, Actg1, Actr3, Ager, Alad, Alas1, Alas2, Ankrd1, Anxa6, Apoc1, Apoe, App, Arf1, Arfgap2, Arhgdia, Arpc4, Atox1, Atp1a1, Atp2a2, Atp5c1-ps, Atp6v0b, Atp6v0c, Aup1,
Bcar1, Bcat2, Bcl2l1, Bex4, Bscl2, C1qa, Cavin1, Cct7, Cdk2ap2, Cebpa, Chd4, Cnpy2, Cog6, Col4a1, Col4a2, Col6a1, Cope, Cox7a2l, Csnk1g2, Csrp1, Csrp2, Cstb, Ctdsp2, Ctsh, Cyba,
Cyp2f2, Dapk2, Ddx39b, Defa20, Dlk1, Dock9, Dstn, Dvl1, Dynll1, Eef2, Eif3d, Eif3g, Eif3k, Eln, Elob, Eng, Eno1b, Epn1, Epn2, Erdr1x, Exosc4, Fasn, Fkbp5, Flii, Fth1,
Ftl1-ps2, Gaa, Gapdh, Gas6, Gcdh, Gnai2, Gnas, Gnb2, Gng5, Gpam, Gpx3, Gsn, Gstp1, H2-T13, Hba-a1, Hba-a2, Hba-ps3, Hbb-b2, Hbb-y, Hdac5, Hgs, Hip1r, Hp, Icam2, Igf2bp2,
Imp3, Igf2r, Igfbp2, Igfbp6, Ilf3, Ilrun, Inmt, Inpp1, Inpp4a, Irx3, Itm2b, Itm2c, Bri3, Jund, Krtap5-1, Krtcap2, Krtdap, Lama5, Lamb2, Lamp1, Lpcat1, Lrp1, Ly6c1, Lypla2, Lyz2, Maged1,
Mark2, Mcrip1, Meg3, Mfge8, Mknk2, Mkrn1, Mmp14, Mob2, Mrpl52, Mt1, Mt2, Psap, Muc1, Myh14, Myh6, Myl12b, Myl4, Myl7, Naga, Napsa, Nav2, Ncor1, Ndufa7, Ndufv1, Nedd4l,
Nfkb1, Nppa, Nt5dc2, Oaz1-ps, Oaz2, Oga, Pabpc1, Pam, Pcdhga10, Pcid2, Pdgfa, Pdgfra, Pfkl, Pglyrp1, Pip4k2c, Pla2g1b, Plekhb2, Plk3, Plp2, Pltp, Pon1, Ppdpf, Ppib, Prkcsh, Psmb3,
Psmd3, Ptms, Ptov1, Ptprf, Ptprs, Rack1, Raf1, Raly, Rap1gap, Rbbp7, Rbpms, Rela, Rnasek, Rnaset2a, Rnf10, Rnf181, Rpl10, Rpl10a, Rpl13, Rpl13a, Rpl18, Rpl21, Rpl23a, Rpl27a, Rpl27a-ps4,
Rpl28, Rpl34, Rpl36, Rpl37, Rpl37a, Rpl5, Rpl6, Rpl8, Rplp0, Rplp1, Rps16-ps2, Rps18-ps6, Rps19, Rps2, Rps5, Rps6, Rpsa-ps10, Rsrp1, Rxrb, Safb, Scd2, Scgb1a1, Sec61a1, Sft2d1, Sftpb,
Sftpc, Shkbp1, Slc25a39, Slc34a2, Slc39a7, Smpd1, Snrpd2, Snx6, Sod1, Sox13, Sparcl1, Sppl3, Sprr1b, Sprr2a1, Sprr2b, Sprr2e, Sprr3, Srebf1, Srsf6, Stard10, Stom, Surf4, Tcn2, Tent5c, Thrap3,
Timm17b, Tle5, Tmem176a, Tpi1, Tpt1, Trim28, Trpc4ap, Tst, Tuba1c, U2af2, Uba1, Ube2l3, Ugt1a10, Use1, Vps72, Wfdc2, Ybx1, Ypel3, Zc3h3

Down-regulated or lower (330):
Cd9, Tnni1, Snrk, Ccl21a, Marcks, Fos, Cox7a2, Cnbp, Ppia, Cyc1, Msn, Ca2, Sem1, Rnf11, Vamp8, Pgam1, Rps3, Hopx, Tomm7, Eid1, Isoc1, Stmn1, Prdx1, Lmo4, Ppp2r5a,
Cfl1, Pcolce, Rac1, Tnnc1, Sox18, Acadm, Tceal9, Id1, Kdm3a, Acta2, Vegfa, Srsf2, Thbs1, Ndufa5, Myl2, Ccn1, Pdpn, Ifitm3, Elovl5, Timp3, Actc1, Capza1, Zfp36l1, Cdc42se1, Rhob,
Ddit4, Btg2, Ddah2, Gm10221, Ndufb8, Hif1a, Sox17, Rgcc, Myadm, Psma3, LOC100044627, Ccnb2, Nrep, Rps7, Cebpb, Prdx6, Myl3, Plk2, Prdx6b, Tacstd2, Hmgn1, Cmpk1, Ostf1, Clec3b, Ran,
Klf4, Sat1, Ptp4a1, Maf1, Arl2bp, H2-D1, Cdc20, H2ac6, Rras, H3f3b, Septin2, Nucleolin, S100a6, Pdia3, Dbi, Snrpe, Gstm3, Ctnnb1, Sh3bgrl, Ubb, Btg1, Rps24, Ppp3ca, Dpt, Lats2,
Gimap4, Psmd6, Cd93, Gabarap, Rps10, Pdha1, Ubc, Errfi1, H19, Msln, Clic4, Dek, H1f0, Npm1, Postn, Uqcrq, Anxa3, Mrfap1, Morf4l2, Igf2, Lsm14a, Atf4, Ccnd3, Ywhah, Rps17,
Ier2, Med22, Cd164, H2-Q7, Crip1, Pkm, Tmsb4x, Ets2, Plac9, Hsp90b1, Adh1, Rps3a1, Atp5f1a, Atp5pf, Hc, Ndrg1, Hsp90ab1, Herpud1, Emp1, Anxa2, Col6a3, Tef, Hsd11b1, Rpl3, Laptm4a,
Ppp2r2b, Uqcrb, Swi5, Tmod3, Cav1, Hsp90aa1, Top1, Sumo1, F3, Tubb5, Gabarapl1, Calu, Emp2, Oat, Eef1a1, Cox7c, H2-T18, Upk3b, Ahnak, Rtn4, Tnnc2, B4galt1, Lmo7, Gm11847, Cldn4,
Mpc2, Fhl1, Nsa2, Eif1, Pls3, Tmsb10, Rps23, Rps11, Nop53, Ube2s, Lamc2, Atf3, Mdh2, Ppp1r15a, Cdo1, Gm9222, Atp5mk, Cnn3, Smc4, Krt6a, Rps6kb2, Junb, Ndufab1, Myh7, Cyb5a,
Eno3, Dazap2, Twist2, Grk5, Wsb1, Hey1, Sgk1, Plpp1, Dhrs1, Krt7, Snrpg, Fkbp1a, Atp5po, Gm15772, Ankzf1, Snrpb, Psma4, Myl12a, Rpl7a, Gm7334, Marchf5, Morf4l1, Snrpc, Gm11353, Akirin2,
Dusp1, Npc2, Smpdl3a, Arl6ip1, Nupr1, Septin7, Agrn, Psmb4, Dcn, Llgl2, Cd63, Mal, Rarres2, Rtraf, S100a8, Vps35, Rps27a, Arg1, Idh2, Psma2, Foxo4, Glo1, Rps27rt, Zfp36, Gm6570,
Cox6c, Jun, H1f2, Myl1, Ywhaz, Pgrmc1, Svil, Rpl7, Cdkn1c, Add1, Sptbn1, Smad6, Cavin2, Mid1ip1, Slc25a4, Ndufb5, Nnat, Csde1, Cavin3, Hnrnph1, Anxa5, Pim3, Cpe, Polr2g, Hk1,
Uqcrh, Dag1, Itgb1, Rpl41, Cd14, Hbb-b1, Hspa5, Gnai3, Kdelr1, Cetn3, Efnb2, Tpm4, Gsto1, Zfand6, Ccn2, Mrpl23, GM19491, Hspd1, Hcn2, Tmed7, Rgs2, Stx2, S100a9, Rps15a, Ssr3,
Ier3, Atp5if1, Gpc3, Tmem119, Uqcr10, Vasp, Cebpd, Rpl22l1, F11r, S100a11, Actb, Pcdha12, Anxa1, Atp5mj, Tnni3, Ogn, Sdhd, Rabac1, Uqcrc2, Rps4x, Psmd5, Tuba1a, Nrp1, Calm2, F2r,
H2bc4, Acta1, Nr4a1, Ca3, Sparc
